Gene list: benfluorex-1266
Species: Homo sapiens
Database: Enrichr library Old CMAP
Set type: genes differentially expressed after treatment with a drug or compound
Resource: http://www.broadinstitute.org/cmap/

Up-regulated or higher (100):
- ABCA7 (ATP binding cassette subfamily A member 7)
- ACP3 (acid phosphatase 3)
- ACP6 (acid phosphatase 6, lysophosphatidic)
- AEN (apoptosis enhancing nuclease)
- ARIH2 (ariadne RBR E3 ubiquitin protein ligase 2)
- ATP6V0A2 (ATPase H+ transporting V0 subunit a2)
- BCL11A (BCL11 transcription factor A)
- BRF1 (BRF1 general transcription factor IIIB subunit)
- CACNB1 (calcium voltage-gated channel auxiliary subunit beta 1)
- CAPN10 (calpain 10)
- CATSPERZ (catsper channel auxiliary subunit zeta)
- CCND1 (cyclin D1)
- CDC42BPA (CDC42 binding protein kinase alpha)
- CFAP410 (cilia and flagella associated protein 410)
- COLQ (collagen like tail subunit of asymmetric acetylcholinesterase)
- CPNE7 (copine 7)
- CYP27B1 (cytochrome P450 family 27 subfamily B member 1)
- CYP2A6 (cytochrome P450 family 2 subfamily A member 6)
- DEPDC5 (DEP domain containing 5, GATOR1 subcomplex subunit)
- DOK5 (docking protein 5)
- DUSP8 (dual specificity phosphatase 8)
- EHMT2 (euchromatic histone lysine methyltransferase 2)
- EML3 (EMAP like 3)
- FKBP8 (FKBP prolyl isomerase 8)
- FKBP9 (FKBP prolyl isomerase 9)
- FLRT2 (fibronectin leucine rich transmembrane protein 2)
- FOXG1 (forkhead box G1)
- FST (follistatin)
- GAS6 (growth arrest specific 6)
- GBA1LP (glucosylceramidase beta 1 like, pseudogene)
- GPX2 (glutathione peroxidase 2)
- GRINA (glutamate ionotropic receptor NMDA type subunit associated protein 1)
- GRIP2 (glutamate receptor interacting protein 2)
- GRWD1 (glutamate rich WD repeat containing 1)
- GSDMD (gasdermin D)
- HCFC1R1 (host cell factor C1 regulator 1)
- HDAC7 (histone deacetylase 7)
- HK2 (hexokinase 2)
- HLA-DMA (major histocompatibility complex, class II, DM alpha)
- IFI6 (interferon alpha inducible protein 6)
- IFIT1 (interferon induced protein with tetratricopeptide repeats 1)
- IGL (immunoglobulin lambda locus)
- INHBA (inhibin subunit beta A)
- KLF6 (KLF transcription factor 6)
- LOC100287025
- MAPK13 (mitogen-activated protein kinase 13)
- MAPK3 (mitogen-activated protein kinase 3)
- MDM2 (MDM2 proto-oncogene)
- METTL2B (methyltransferase 2B, tRNA N3-cytidine)
- MX1 (MX dynamin like GTPase 1)
- NFATC3 (nuclear factor of activated T cells 3)
- NR4A1 (nuclear receptor subfamily 4 group A member 1)
- PCGF2 (polycomb group ring finger 2)
- PCNX2 (pecanex 2)
- PDZD7 (PDZ domain containing 7)
- PLSCR3 (phospholipid scramblase 3)
- POFUT1 (protein O-fucosyltransferase 1)
- PPIL2 (peptidylprolyl isomerase like 2)
- PPM1A (protein phosphatase, Mg2+/Mn2+ dependent 1A)
- PRKDC (protein kinase, DNA-activated, catalytic subunit)
- PRKRIP1 (PRKR interacting protein 1)
- PTCRA (pre T cell antigen receptor alpha)
- PTP4A3 (protein tyrosine phosphatase 4A3)
- PVR (PVR cell adhesion molecule)
- RAB11FIP5 (RAB11 family interacting protein 5)
- RBFOX1 (RNA binding fox-1 homolog 1)
- RBKS (ribokinase)
- RHEB (Ras homolog, mTORC1 binding)
- RPLP2 (ribosomal protein lateral stalk subunit P2)
- SAFB (scaffold attachment factor B)
- SENP3 (SUMO specific peptidase 3)
- SFI1 (SFI1 centrin binding protein)
- SGSM3 (small G protein signaling modulator 3)
- SIGLEC7 (sialic acid binding Ig like lectin 7)
- SIPA1L3 (signal induced proliferation associated 1 like 3)
- SIRT6 (sirtuin 6)
- SLC67A1-AS (SLC67A1 antisense RNA)
- SMARCA4 (SWI/SNF related BAF chromatin remodeling complex subunit ATPase 4)
- SMARCD1 (SWI/SNF related BAF chromatin remodeling complex subunit D1)
- SPN (sialophorin)
- SRD5A2 (steroid 5 alpha-reductase 2)
- STK25 (serine/threonine kinase 25)
- TBKBP1 (TBK1 binding protein 1)
- TBXA2R (thromboxane A2 receptor)
- TEDC2 (tubulin epsilon and delta complex 2)
- TESMIN (testis expressed metallothionein like protein)
- TIMP2 (TIMP metallopeptidase inhibitor 2)
- TMBIM1 (transmembrane BAX inhibitor motif containing 1)
- TMEM134 (transmembrane protein 134)
- TMEM63A (transmembrane protein 63A)
- TTC38 (tetratricopeptide repeat domain 38)
- UCN (urocortin)
- ULK1 (unc-51 like autophagy activating kinase 1)
- ZBTB22 (zinc finger and BTB domain containing 22)
- ZHX2 (zinc fingers and homeoboxes 2)
- ZHX3 (zinc fingers and homeoboxes 3)
- ZNF467 (zinc finger protein 467)
- ZNF668 (zinc finger protein 668)
- ZNF821 (zinc finger protein 821)
- ZSCAN31 (zinc finger and SCAN domain containing 31)

Down-regulated or lower (100):
UGGT2 RFX7 CORO2A TUBGCP5 YIPF5 ZNF304 TTC17 ZNF16 TAF15 ZNF227 ABHD17B ADTRP NUDT2 DET1 GSTCD ATAD2 C8orf44 LMNB1 SHARPIN WDCP RRP9 ACVR2B EML4 GJA1 DBR1
MKS1 LTBR DHRS9 C6orf47 LMAN1 CSNK1G3 TPK1 CPNE1 MMACHC ZDHHC24 ELP5 CAPN15 ACVR2A BCCIP PSAT1 MBTD1 YAF2 ARG1 NSMF NDE1 THEM6 CWF19L1 CDR2 KLHL21 ADA2
BBS7 GAB2 CCNJ EIF2S3 LONRF3 SLC29A3 HILPDA HACD3 ZCCHC24 OCEL1 ZNF273 TPRA1 MGMT TMEM50B CYBA CENPQ PIAS3 TMEM230 TRAF6 CPAP B3GNT2 RNF122 PTTG3P TLR4 USP5
ZDHHC4 GATC VPS54 PARG REXO4 EXOC5 SLC39A7 TLR1 MFHAS1 ABITRAM MANEA ERO1A RANGAP1 PLEKHA2 ABCA11P C2CD2 GUF1 OSGEPL1 TTC33 ZFYVE21 ZNF141 AGBL5 NT5M MYL5 PTER
